Organism: Homo sapiens
Source: Harmonizome dataset Tahoe Therapeutics Tahoe 100M Perturbation Atlas
Set type: drug perturbation
Association: gene-drug perturbation associations by differential expression of gene following drug perturbation
Measurement: gene expression by RNA-seq

Increased expression (100):
PDE4D, NFAT5, PDE4B, EGFR, VCL, RBMS3, TJP1, IMMP2L, FOXP1, SOX6, INPP4B, HSP90B1, GAPDH, NBEA, HDAC9, ADAM10, FLNB, ENOX1, B3GALT1, PDGFC, SLC38A2, CPED1, LPP, PABPC1, NPAS2,
PYGB, DLG1, EFNA5, TXNRD1, SSBP2, CACNB4, PRELID2, GOLGA4, EZR, SMYD3, LDHA, GLI2, EML4, MINDY2, EVI5, POTEF, PKM, CITED2, SHC1, CAMKMT, JMJD1C, TGFBR3, EEF2, TBL1XR1, ZEB1,
SRRM2, GLI3, TTC3, ANKRD17, TRERF1, MBNL1, NFIA, SPATS2L, DSCAM, GPHN, TCF7L2, DPYD, PRPF38B, GCNT1, FNDC3B, PTPRG, ROCK1, ANKRD11, NCEH1, TACC2, CRIM1, SPTAN1, AHCYL2, SAMD4A, HEG1,
HDLBP, ZCCHC7, ZNF608, NF1, CDC42BPA, MAP3K14, NBAS, PPP3CA, SBF2, CYB5B, SETD5, EXOC6B, AGAP1, ZBTB20, ZMYND8, HSP90AB1, MYCBP2, TBC1D5, PICALM, VPS13B, BNIP3, DOCK3, CAMTA1, TMEM65, ZFAND3

Decreased expression (100):
- PTMA (prothymosin alpha)
- TPT1 (tumor protein, translationally-controlled 1)
- RPL35A (ribosomal protein L35a)
- RPLP1 (ribosomal protein lateral stalk subunit P1)
- RPS8 (ribosomal protein S8)
- BMP10 (bone morphogenetic protein 10)
- RPL31 (ribosomal protein L31)
- RPL34 (ribosomal protein L34)
- RPLP2 (ribosomal protein lateral stalk subunit P2)
- RPS19 (ribosomal protein S19)
- RPS13 (ribosomal protein S13)
- RPS24 (ribosomal protein S24)
- RPS23 (ribosomal protein S23)
- RPS27A (ribosomal protein S27a)
- RPL37A (ribosomal protein L37a)
- RPL9 (ribosomal protein L9)
- TMSB10 (thymosin beta 10)
- RPL12 (ribosomal protein L12)
- MYL12B (myosin light chain 12B)
- CALM2 (calmodulin 2)
- RPL23 (ribosomal protein L23)
- MKI67 (marker of proliferation Ki-67)
- EIF1 (eukaryotic translation initiation factor 1)
- RPS21 (ribosomal protein S21)
- RPL38 (ribosomal protein L38)
- RPL19 (ribosomal protein L19)
- RPL32 (ribosomal protein L32)
- RPS29 (ribosomal protein S29)
- RPS27 (ribosomal protein S27)
- S100A9 (S100 calcium binding protein A9)
- DIAPH3 (diaphanous related formin 3)
- ARL6IP1 (ARL6 interacting reticulophagy regulator 1)
- RPL7A (ribosomal protein L7a)
- RPS17 (ribosomal protein S17)
- HNRNPH1 (heterogeneous nuclear ribonucleoprotein H1)
- RPL36 (ribosomal protein L36)
- ARL4C (ARF like GTPase 4C)
- ALDH1A2 (aldehyde dehydrogenase 1 family member A2)
- RPS11 (ribosomal protein S11)
- RPS25 (ribosomal protein S25)
- RPL26 (ribosomal protein L26)
- RPL36A (ribosomal protein L36a)
- RPS5 (ribosomal protein S5)
- RPS3 (ribosomal protein S3)
- FTL (ferritin light chain)
- RACK1 (receptor for activated C kinase 1)
- HJURP (Holliday junction recognition protein)
- S100A4 (S100 calcium binding protein A4)
- RPS6 (ribosomal protein S6)
- RPS10 (ribosomal protein S10)
- RPL30 (ribosomal protein L30)
- RPS16 (ribosomal protein S16)
- RPLP0 (ribosomal protein lateral stalk subunit P0)
- EEF1D (eukaryotic translation elongation factor 1 delta)
- RPS15 (ribosomal protein S15)
- RPS12 (ribosomal protein S12)
- RPL8 (ribosomal protein L8)
- RPS4X (ribosomal protein S4 X-linked)
- RPL5 (ribosomal protein L5)
- S100A10 (S100 calcium binding protein A10)
- TUBB4B (tubulin beta 4B class IVb)
- HSPH1 (heat shock protein family H (Hsp110) member 1)
- HNRNPD (heterogeneous nuclear ribonucleoprotein D)
- RPL37 (ribosomal protein L37)
- TUBA1B (tubulin alpha 1b)
- YWHAB (tyrosine 3-monooxygenase/tryptophan 5-monooxygenase activation protein beta)
- PNRC1 (proline rich nuclear receptor coactivator 1)
- MT2A (metallothionein 2A)
- AKAP12 (A-kinase anchoring protein 12)
- RPL4 (ribosomal protein L4)
- H3-3B (H3.3 histone B)
- VIM (vimentin)
- RPS28 (ribosomal protein S28)
- RSL1D1 (ribosomal L1 domain containing 1)
- NAV2 (neuron navigator 2)
- CALM1 (calmodulin 1)
- CD63 (CD63 molecule)
- THBD (thrombomodulin)
- TYMS (thymidylate synthetase)
- GSTP1 (glutathione S-transferase pi 1)
- ANLN (anillin, actin binding protein)
- FN1 (fibronectin 1)
- GADD45A (growth arrest and DNA damage inducible alpha)
- CCND1 (cyclin D1)
- RPL18 (ribosomal protein L18)
- YBX3 (Y-box binding protein 3)
- UBA52 (ubiquitin A-52 residue ribosomal protein fusion product 1)
- SF3B2 (splicing factor 3b subunit 2)
- KPNB1 (karyopherin subunit beta 1)
- RAN (RAN, member RAS oncogene family)
- CD55 (CD55 molecule (Cromer blood group))
- PARK7 (Parkinsonism associated deglycase)
- COX4I1 (cytochrome c oxidase subunit 4I1)
- RPS14 (ribosomal protein S14)
- SLC25A3 (solute carrier family 25 member 3)
- TMEM158 (transmembrane protein 158)
- UQCRB (ubiquinol-cytochrome c reductase binding protein)
- SELENOK (selenoprotein K)
- HLA-E (major histocompatibility complex, class I, E)
- SERF2 (small EDRK-rich factor 2)

Gene set: Esmolol (hydrochloride)_SNU-1
Esmolol (hydrochloride) perturbation in SNU-1 cell line (Tahoe Therapeutics)
